# BRD-K61388138

Organism: Homo sapiens
Source: Harmonizome dataset LINCS L1000 CMAP Chemical Perturbation Consensus Signatures
Set type: small molecule perturbation
Association: gene-small molecule associations by differential expression of gene following small molecule perturbation
Measurement: gene expression by L1000 assay

Increased expression (221):
SHBG ALDOB RHOB BHMT2 ITGA1 XPNPEP2 SFN RNPS1 MSRA SREK1IP1 PKIG EPHB4 C7 SNRPF KLF7 IL33 LGMN SLC8A2 RHCG SHISAL1 OGDHL COL4A1 PLSCR4 CYP4A11 SPARCL1
USP2 CIAPIN1 PAFAH1B1 FBLN5 SCAND1 OLFM4 LUM AOC3 A2M ADCYAP1 FABP1 PFN1 SH3GL2 HTR2A ATF5 PCYOX1 ICOSLG NELL1 CLDN5 MYH11 NR2F1 ZNF512B AGGF1 SLC12A3 DPYS
PTRH2 CBLN1 KCNK3 PAH GRM1 HPD NRG1 FERMT2 PCP4 RMND5B MMP2 ZEB1 CANT1 TMPRSS11D TGFB1I1 ARHGAP6 SOD3 RABGAP1 URB1 MYLK CRTAP WNT2B GSTM4 NR1I2 HSPB6
TCEA2 TMEM204 PI3 AFM IGFBP4 SLC5A2 MTTP TMEM260 NOL11 B4GALT5 TAGLN MIR124-1HG ETV1 NOP14 FXYD6 MGP USP14 ACOX2 ITSN1 MMP8 KHDRBS3 KLF2 WFDC1 IL1RN TARS2
MCF2 CCDC68 NPHS2 RNF138 G6PC1 RGN PLG ARPC5L GPR85 ICAM3 LMOD1 DIS3 ESF1 ELK4 AMD1 KRT6A SLC10A3 SERPINF2 TMPRSS11E PTH1R ACSM5 CSF2 TNIP3 PRKCE RND3
C1R COL3A1 KIFC3 PCCA PGM5 C1orf54 COX7C PDGFRB WDR82 DUOX2 CYP2A6 OLIG2 TBC1D16 SPRR2B ABCC6 DDIT3 TTC28 BPI IER3 LHFPL6 KRAS CHGA CALD1 SPRR1B OPCML
RGL1 MUC3A SPRY2 ENTPD1 NEFH RAB1B CYP17A1 EGFL7 NACC2 NOL10 PHB2 CA14 FOLR3 SPRR3 COPS7A PHF24 MRGBP G0S2 TIMM9 E2F3 F2R MEGF8 TAF1 EIF2S1 C9
TEX41 KCNJ9 CRYBB1 PCDHGA1 SNU13 GABRA1 PLEKHJ1 FGF7 LYRM4 NCS1 C1S GCKR PIAS2 CRYAA CRX MMP10 COQ9 GUCY2F TLE2 VAX2 DDX19A F9 THPO RRP8 PCDHB11
CHRD ERO1A MGLL NALF1 LY6G6D MYL9 CCIN DSG3 DEFA5 FGF9 SF3A3 DEFA4 ALDH4A1 GMEB2 TLE1 PRM2 MFAP4 HIC1 CDYL VENTX CRP

Decreased expression (221):
LRPAP1, NUCB2, FDFT1, CD8A, UBE4A, GLRX, PTTG1IP, EPRS1, ANKZF1, AMBN, SMIM14, UBE2A, NBR1, H2BC9, CFAP44, PATJ, EGLN3, EZH1, PLEKHS1, CDK2, TTLL3, L3MBTL1, BIRC3, REPS1, PDCD4,
EVL, ANAPC5, PDE4DIP, SPIB, MIA, PAPSS1, BLCAP, NLRP2, HACD2, STAT4, ACTN2, AACS, TBX10, TBX19, PPT2, CREG1, FRMD4A, ABCA12, ATXN2L, PNP, NSF, TMED10, ALDH5A1, HOXC4, G3BP1,
AGMAT, ANK1, CNNM4, SNX29, ZNF83, IL9, FADS1, ACSBG1, ADCY7, CT55, ADPGK, SLC38A1, KLF8, PYCR1, APOD, KDM4C, SLC31A2, LAMP2, PRKG2, PCNX2, ERMP1, NOD2, MBD1, TYK2, PAK3,
OR1A1, RPLP0, IL2RG, RLN1, SYBU, SLC29A3, SCTR, WHRN, WIF1, GNRH1, PSMD1, TIAL1, RPS3A, SEMA4A, COBL, DENND1C, MICA, PTPRR, DHRS2, PPIB, TESK2, ST6GALNAC4, SMAD9, MB, RASGRF1,
UBR7, C1QTNF3, GOLGA2P5, OVGP1, SERHL2, PRKAR2B, SF3B1, HOXC6, TRANK1, SEC31A, MYH6, KCTD9, EIF2S2, ATXN3, CATSPERB, RGS9, AMHR2, LCE2B, SLC25A20, ADGRG2, PPP1CC, RLN2, CLIC4, ITPR2, RAB30,
SIGLEC6, CIITA, PDK3, HLA-C, PRSS12, MTHFD2, PAFAH2, CLN3, PGRMC1, YIPF6, ZNF211, HSD17B12, ANK3, FIG4, SERTAD3, RELB, CCZ1B, HMBOX1, CST6, RPS5, DCAF4, NAAA, RFX5, SKAP1, CLUHP3,
PPP1R7, NCAPD2, NKTR, ALOX5, TLX1, HSD17B1, REPS2, CA5B, RMND5A, CYB5R1, ERO1B, TAP1, SRPK3, FARP2, CDSN, C11orf16, SEC14L1P1, RALGPS1, MYD88, CCNO, LRAT, ZNF215, ULK1, KLRD1, SCCPDH,
POU2F3, MON2, CRELD2, COL8A2, RPS6KA5, DOLPP1, VPS26A, ETFA, ARF1, DNAH9, TTC21B, EXPH5, AOC2, CUL4B, DAPK1, PCTP, COPS8, CLMN, SLC16A10, LONRF3, PRAMEF11, PTENP1, SPAG8, MFAP3L, EEF1AKMT3,
ADIPOR1, NDC1, SEPTIN2, TLR2, RPL4, GCH1, CLK2, BLVRB, TSGA10, PLEKHA6, RUFY2, ARHGAP26, CPA2, TMCO1, ARSD, POF1B, LINC01260, UFC1, PTGES3, GPATCH2, MAGI1
